# CPC017 PHH 24H-trichostatin a-10.0

Organism: Homo sapiens
Source: Enrichr library LINCS L1000 Chem Pert
Set type: genes differentially expressed after treatment with a drug or compound
Resource: https://clue.io/

Up-regulated or higher (28):
ACTB, ADIPOR1, ALAS1, ALG8, ARHGAP35, ARL2BP, ARL4C, AZI2, BAZ2A, CAPN6, CDK10, COPZ2, CYP3A43, DLGAP1, DMAC2, DUSP1, ECEL1, FAM234B, GAR1, GHR, GP9, IFNA2, KATNA1, KLHL35, LSM14A,
PIK3R3, PODNL1, RAD51C

Down-regulated or lower (62):
ABCC5, ABI2, ADA, AKT3, ANK2, ARHGAP32, ARHGAP33, BNC2, C3, CCDC91, CD81, CDC42EP4, CHN2, CHP2, CLEC7A, CLN3, COL4A3, COLQ, CRB1, DENR, DHX30, DHX38, DNASE2, DTL, EIF5A,
ENOPH1, EP300, ERAP1, ERGIC3, GFAP, GPLD1, HBB, HLA-DMA, IFT81, IGFALS, KCNJ16, KIF17, KXD1, LHCGR, LHFPL6, LINC01565, MTCL1, NFIL3, NR2E3, NRIP3, NRP1, NUP133, PHC1, PLSCR2, PREPL,
PTPN22, PVR, RAB21, RAB3GAP1, RFC2, RRN3, SLC19A4P, STAT5B, TCF12, USP14, WASF3, ZNF132
